CPC007 A549 24H-wortmannin-10.0
Homo sapiens, Enrichr library LINCS L1000 Chem Pert

Set type: genes differentially expressed after treatment with a drug or compound
Resource: https://clue.io/

Up-regulated or higher (116):
CALU, CEP68, NET1, ELP4, EPRS1, BHLHE40, AP1S1, NABP2, USP19, GNG5, CYP2A7P1, USP14, CGREF1, EXT2, ENDOU, CD47, BTF3P11, KBTBD11, CEP43, ANKMY1, AKIRIN2-AS1, CAV2, CLU, ABCA5, HDAC6,
MIA2, ATP5ME, GAR1, DLGAP4, NR3C1, MAPRE3, GAPDH, FOSL1, FRS2, DTX2, ATP6V0E1, AMDHD2, PACSIN3, ARHGEF17, CAPG, CAV3, ADD3, RSU1, CRADD, ENSA, CD6, ATP2B1, FDFT1, EYA2, ADAR,
CDK13, HAT1, PNMA2, EI24, RFC5, ASMT, SHB, ARHGAP25, CYP4B1, ITGAE, GNAT3, AGER, HAVCR1, GJD2, CASP10, CRISP1, DGCR6L, ADM, FFAR2, CTTN, ALG12, BAZ2B, BHMT2, IGFBP1, FERMT2,
BET1, ATP5PD, DUSP22, NOP14-AS1, RHPN1-AS1, NUDT2, ITGB4, ASCL1, ABCA6, ETV2, STK10, DTNA, DPT, AKR1A1, AKT3, DENR, CASP6, MISP, DBI, CROCCP3, ATF2, HSPA1L, CRAT, RAC2, OGFRL1,
ASCL2, NOLC1, CDK1, COMMD4, ARL2BP, DBP, ASCL3, CACNB2, CXCR5, ALDH1L1, FRZB, DCAF6, NFKBIB, DHX38, SLC25A46, SPAG7

Down-regulated or lower (199):
CHD9, LRP10, WASF3, ADCY1, ARIH2, ADAM5, JMJD6, COL4A6, TOR1A, ERI2, ITGB3, AMBRA1, BACH1, CDH18, ITGB5, AURKA, CES3, COL5A1, MYL9, GRK3, ASB4, GPR25, CLDN9, PARP2, ANGPT2,
ARMC8, PAFAH1B3, GK, FERMT2, FOS, ARSB, ANKLE2, ASRGL1, DBN1, ASNS, CBS, SYPL1, APAF1, DLX4, GMIP, DDOST, ASGR2, NENF, CADM4, BTD, ACTA1, SACK1E, FADS3, ANXA3, AJAP1,
BAD, ADAM3A, IL16, FGF18, EIF4EBP1, FUS, CD84, CNTLN, ALOX12B, GFI1B, GUCA2B, OXCT1, DEGS1, FOLH1, NR2F6, STAT5B, ANXA2, ARHGDIB, ZNF10, APPBP2, KAT7, ATP6AP2, FOXG1, GABRG2, ST3GAL6,
FRAT2, FRAT1, DAXX, BCAR3, KHDC4, ACTB, ASB1, APMAP, HROB, ANKRD27, FXYD3, ENO1, H2AC8, FUBP1, COLGALT2, BTN3A1, PMP22, RARB, AAK1, GNPDA1, SATB1, ARHGAP26, GOLGA4, NR2E3, CDC16,
ARHGEF10, TRAM2, ASTN1, CIITA, CCT5, AP4S1, GPER1, HNRNPH2, GPX7, ELF5, CD47, NPBWR2, ANKRD36BP2, H2BC5, AMH, CDC123, ANXA5, CXCL1, EPHB2, CYP2D6, TGFBR2, ALAD, HAMP, AP1M2, GPLD1,
BBS4, LAGE3, GGTLC2, GAS7, BRD3OS, ZC2HC1C, BZW1, CASP10, HLA-B, GDF2, ASXL1, FIRRM, CDKL5, GUCY1A2, GPATCH3, DUSP3, ADRA1A, TIMM17B, ATP5MJ, LSR, FGFR2, GNAS, DCAKD, ATP6V1D, FUT2,
CNIH1, ALOX12, ANKHD1, FAM215A, ARL1, EED, CD86, PTPRC, EPS8, GNB3, BCL6, PNLIPRP2, ASB8, COA1, PRY, KLHL35, EIF4G1, NR4A2, HNRNPC, ELMO1, GABPB1, CIAO3, ATP8B4, CIC, CENPA,
APP, C2CD2, GOLGA7, DOK4, CDC6, HAGH, GTF2A1, AMD1, PSME2, KHDRBS3, HYOU1, EGFR, CLSTN1, ACOT13, TFDP1, ASB9, CILP, ENOPH1, CHRNA5, SNCA, RPN1, RBM15B, H2AZ2, PMPCA
